Gene list: ML221
Species: Homo sapiens
Database: Harmonizome dataset DeepCoverMOA Drug Mechanisms of Action
Link: https://pubchem.ncbi.nlm.nih.gov/compound/7217941
Set type: drug perturbation
Association: gene-small molecule associations by differential expression of gene following small molecule perturbation
Measurement: protein expression by mass spectrometry

High expression (100):
SNTB1, VIM, LCP1, ZMYM6, H2BC26, ZNF624, POLR2J, BMAL1, MCM9, TRDMT1, F2R, IKZF5, NPHP1, MT1L, NOS1, PPP1R2, TIMM10, CRCP, PPP1R16A, TRAF3IP2, RASGRP2, SLC38A9, TFPI, KLHL15, SLC71A2,
H2AC18, ANKRD2, STMN2, PAPOLG, CDCA3, TGFB1I1, JPT1, DMXL2, CLU, PCID2, BRD8, TFAP4, PDE7A, ADAMTS14, MAP3K9, NPRL3, NLGN2, NRP1, CKS2, ZNF777, IGFBP2, MT1F, CRYBG2, MACIR, ZNF417,
CCSAP, FOXO1, FITM2, PSIP1, TSLIG1, ZNF428, STMN1, SPOP, PROSER3, F3, ZWINT, ZNF711, MYT1, MT2A, PLAAT3, ALKBH7, CEP72, CMC1, MT1E, GON7, SYNPO, MSX2, ABTB3, LZTS1, SMIM19,
HM13, N4BP3, TBC1D31, MSANTD4, VGLL4, PPP1R2B, ZNF445, RUSC2, TIMM8B, APOLTP, MIIP, E2F7, SERINC3, SERPINB8, ZNF394, SUMF1, CCN3, PSAP, ARL13B, SRR, MYZAP, ZBTB47, MISP3, PER2, MED4

Low expression (100):
- CELSR3 (cadherin EGF LAG seven-pass G-type receptor 3)
- SLC6A17 (solute carrier family 6 member 17)
- DHRSX (dehydrogenase/reductase X-linked)
- KMT2B (lysine methyltransferase 2B)
- COL11A1 (collagen type XI alpha 1 chain)
- CRIM1 (cysteine rich transmembrane BMP regulator 1)
- PIP (prolactin induced protein)
- LRRCC1 (leucine rich repeat and coiled-coil centrosomal protein 1)
- TRIM62 (tripartite motif containing 62)
- THAP9 (THAP domain containing 9)
- HIVEP1 (HIVEP zinc finger 1)
- SPTB (spectrin beta, erythrocytic)
- CCDC167 (coiled-coil domain containing 167)
- SCAPER (S-phase cyclin A associated protein in the ER)
- URGCP (upregulator of cell proliferation)
- CDKN3 (cyclin dependent kinase inhibitor 3)
- CEP295 (centrosomal protein 295)
- BBS9 (Bardet-Biedl syndrome 9)
- SAMTOR (S-adenosylmethionine sensor upstream of mTORC1)
- RASAL1 (RAS protein activator like 1)
- FAM76A (family with sequence similarity 76 member A)
- TBC1D25 (TBC1 domain family member 25)
- FGG (fibrinogen gamma chain)
- DENND4A (DENN domain containing 4A)
- BAHCC1 (BAH domain and coiled-coil containing 1)
- PTCD2 (pentatricopeptide repeat domain 2)
- FCHO1 (FCH and mu domain containing endocytic adaptor 1)
- GRAMD2B (GRAM domain containing 2B)
- MAP2K5 (mitogen-activated protein kinase kinase 5)
- MYO15A (myosin XVA)
- ZNF264 (zinc finger protein 264)
- CLSTN3 (calsyntenin 3)
- IRAG1 (inositol 1,4,5-triphosphate receptor associated 1)
- NEK4 (NIMA related kinase 4)
- CFAP58 (cilia and flagella associated protein 58)
- CCDC9B (coiled-coil domain containing 9B)
- TSC22D2 (TSC22 domain family member 2)
- MON1A (MON1 vesicular trafficking associated A)
- FAM3A (FAM3 metabolism regulating signaling molecule A)
- DOLK (dolichol kinase)
- REEP6 (receptor accessory protein 6)
- DOP1A (DOP1 leucine zipper like protein A)
- RGL3 (ral guanine nucleotide dissociation stimulator like 3)
- SEMG2 (semenogelin 2)
- CLK3 (CDC like kinase 3)
- KIAA1210 (KIAA1210)
- SERINC5 (serine incorporator 5)
- CD40 (CD40 molecule)
- GOLGA4 (golgin A4)
- ATL1 (atlastin GTPase 1)
- PLEKHJ1 (pleckstrin homology domain containing J1)
- SLC12A9 (solute carrier family 12 member 9)
- TMEM186 (transmembrane protein 186)
- LAPTM4A (lysosomal protein transmembrane 4 alpha)
- PAFAH1B2 (platelet activating factor acetylhydrolase 1b catalytic subunit 2)
- HECTD4 (HECT domain E3 ubiquitin protein ligase 4)
- PLK2 (polo like kinase 2)
- MKS1 (MKS transition zone complex subunit 1)
- L1CAM (L1 cell adhesion molecule)
- UBE2E2 (ubiquitin conjugating enzyme E2 E2)
- PHF1 (PHD finger protein 1)
- RNF170 (ring finger protein 170)
- KATNIP (katanin interacting protein)
- DMTF1 (cyclin D binding myb like transcription factor 1)
- PPP1R3D (protein phosphatase 1 regulatory subunit 3D)
- ZNF594 (zinc finger protein 594)
- TNKS2 (tankyrase 2)
- PPP2R5B (protein phosphatase 2 regulatory subunit B'beta)
- PTTG1IP (PTTG1 interacting protein)
- TM7SF3 (transmembrane 7 superfamily member 3)
- DDR1 (discoidin domain receptor tyrosine kinase 1)
- ADAM22 (ADAM metallopeptidase domain 22)
- PSMB3 (proteasome 20S subunit beta 3)
- LMLN (leishmanolysin like peptidase)
- SIRT7 (sirtuin 7)
- RAD51B (RAD51 paralog B)
- USH2A (usherin)
- ABCB8 (ATP binding cassette subfamily B member 8)
- ZNF483 (zinc finger protein 483)
- LIME1 (Lck interacting transmembrane adaptor 1)
- TENT2 (terminal nucleotidyltransferase 2)
- S100A6 (S100 calcium binding protein A6)
- ATP6V1G1 (ATPase H+ transporting V1 subunit G1)
- DDX4 (DEAD-box helicase 4)
- SLC75A1 (solute carrier family 75 member 1)
- ZNF749 (zinc finger protein 749)
- DUOX1 (dual oxidase 1)
- FAM117A (family with sequence similarity 117 member A)
- EPB41L5 (erythrocyte membrane protein band 4.1 like 5)
- FGFR4 (fibroblast growth factor receptor 4)
- DEGS1 (delta 4-desaturase, sphingolipid 1)
- B4GALT1 (beta-1,4-galactosyltransferase 1)
- CSNK1A1L (casein kinase 1 alpha 1 like)
- CHMP6 (charged multivesicular body protein 6)
- BNIP2 (BCL2 interacting protein 2)
- RUSC1 (RUN and SH3 domain containing 1)
- CRYM (crystallin mu)
- GGT7 (gamma-glutamyltransferase 7)
- TAF1D (TATA-box binding protein associated factor, RNA polymerase I subunit D)
- ABCA2 (ATP binding cassette subfamily A member 2)
